Organism: Homo sapiens
Source: Enrichr library RNAseq Automatic GEO Signatures Human
Set type: genes differentially expressed between conditions of a GEO RNA-seq study

Up-regulated or higher (250):
CUL4B, AIMP2, ZNF512B, AEBP1, DBNL, FGF19, NIPSNAP2, KLHL7, GRB10, SYT1, PALS2, MTHFD2, SYN1, PSPH, L1CAM, HYCC1, PJA1, ATP6AP2, JAZF1, ETV4, GTF2IP13, PKM, MARS1, PGM5P2, VOPP1,
CCZ1, MRPS17, MTMR1, FASTKD4, UTP14A, FAM157A, ECPAS, SCRN1, CDK13, AUTS2, PPIA, IDH3G, ARAF, GNA12, URGCP, SHMT2, DNAAF5, ASNS, ANLN, HPRT1, PEG10, PDZD4, SPP1, SPART, THY1,
TFPI2, LSM5, ACTB, ETV1, TSPYL5, GGCT, SUMF2, NRK, NES, CT83, MALSU1, COL1A1, TMEM248, C1GALT1C1, UXT, DACT1, RBM47, CASP3, NLRP2, PTPRN, ZNF107, STC2, COL14A1, LAMP2, INTS1,
CDCA7L, VGF, USP42, FOXO4, ZFP41, AP5Z1, TYW1, LY6E, ACSL4, MT-CO3, CARS1, ALDH1L2, IRAK1, ADAMTS16, POLR1F, TFE3, COL12A1, ATF4, BAZ1B, DCAF12L1, FIGNL1, LYNX1, EIF3C, IQSEC2, TOMM7,
BBS9, VPS41, CSTF2, TSHZ3, PNPLA4, NAP1L3, SLC43A1, MCTS1, PHF14, TMT1A, VCAN, NSUN5, TCEAL8, RBM10, RGPD1, LANCL2, SLC7A11, EMC10, ZNF92, EIF2AK1, FLNC, RALA, YKT6, EXOC2, MBTPS2,
ANOS1, NFE2L3, LRAT, HSPA9, RNF216, TAX1BP1, MPLKIP, PDHA1, PUDP, MIOS, RP11-206L10.2, H2AZ2, SEC61G, GET4, FARSB, WDR44, MCAM, FOXB1, CYTH3, DDX3X, TIMP4, PSAT1, LLNLF-173C4.1, PPIAP22, COBL,
HMGB3, SLC16A2, HSD17B10, CCT6A, GOPC, RP11-291L22.9, POM121, EID1, EPRS1, OGDH, MT-CO2, UBBP4, EIF1AX, SLC1A5, MRPS24, FZD7, COL7A1, BZW2, WIPI2, PIM2, KIF1A, ADCY1, CTSF, ZDHHC22, GTF2IP20,
SH2B3, SBDS, POLD2, WWC3, ACOT9, PYCR2, SLC7A1, ELK1, BUD23, DUT, ZBTB33, SEPTIN7, BCLAF3, INHBE, GPR143, SPRY4, ARHGAP4, HCCS, MCM5, BRAT1, PURB, RPA3, MRPL32, GARS1, SEPHS1,
CYCS, SUN1, COTL1, ATP2A3, DHX29, PSME3, CHCHD2, RAC1, SH3KBP1, PSMA2, EIF4G1, MORC2, NAA10, MYH14, CHAC1, PHKA2, SMS, SYT3, AC104131.1, POLA1, TIMP1, GPT2, EIF5A, MED14, HNRNPM,
ZNF736, CLUH, AARS1, NUDCD3, CHLSN, ZMIZ2, TBC1D8B, PCK2, CPT1A, CBX3, SSR4, DDX56, MT-ATP6, EIF3B, MECP2, VKORC1L1, CARD11, MT-CYB, GK, TRIML2, COXFA4, HNRNPA2B1, UCHL1, PEA15, CAV1

Down-regulated or lower (250):
ABCA1, ABCC4, ACKR3, ACOX3, ACSL1, ACTG1, ACTN3, ADAM19, ADM, AGL, AK2, AL135787.1, AMOTL2, ANXA6, APLP2, APOC1, ARHGAP42, ARHGEF34P, ARHGEF5, ARL4D, ARSL, B4GALNT3, B4GALT1, B4GALT4, BCR,
BMF, BMP2, BMP5, BMP6, BNIP3, BST2, BTG2, CA11, CACNA2D2, CAMK2D, CCDC141, CCKBR, CD99, CDH2, CER1, CHST3, CKB, CLDN19, CMTM4, COL18A1, COL4A1, COL4A2, COL4A6, COL5A1, COL5A2,
COL9A2, COLEC12, CREB3L2, CST1, CTSV, CUEDC2, CYP26A1, DLC1, DMKN, DNAJC15, DNMBP, DOCK1, DSP, DUSP4, EDA, EFS, ENTPD4, EPHB3, EPSTI1, ERBB4, ERMP1, FAM167A, FAM184A, FAM20A, FARP1,
FBLN2, FBN2, FGF17, FGFR1, FGFR3, FLOT2, FLRT3, FN1, FOXA2, FRZB, FST, FSTL1, FXYD6, FZD4, FZD5, GATA4, GATA6, GCNT1, GLUL, GNAS, HAS2, HERC2P2, HNF1B, HNF4A, HSPG2,
ID1, IGDCC4, INPP5F, ITGA5, KCNG1, KCNK12, KDM6B, KEL, KLF6, KLF8, KLHL36, KRT19, KRT8, L3MBTL1, LAMA1, LAMB1, LEFTY2, LHFPL4, LIFR, LRATD2, LRIG3, MACROH2A2, MAGED1, MCC, MEX3A,
MFGE8, MGAT5, MGST2, MIR1915HG, MMP15, MRC2, MSI1, MYADM, MYL9, MYOF, MZF1, NBPF20, NBPF8, NEBL, NIPAL1, NIPSNAP1, NNAT, NPC2, NUDT4, OTX2, P3H2, PAPSS1, PARP4, PAX6, PDE10A,
PDZK1, PGM1, PHC2, PIK3R5, PITX2, PLCD1, PLCXD3, PLTP, PLXNA2, PNPLA3, PODXL, PORCN, PPFIBP2, PPM1K, PREX1, PRKAB2, PRXL2A, PTGR1, PTMS, PTPN5, PTPRF, PTPRM, PVR, RAB17, RAB3B,
RAI1, RCAN3, REEP6, RGS5, RHOBTB3, RHPN2, RNASE1, RNF152, ROR2, RPL13A, RPRD1A, RPS4X, S100A10, S100A13, S100A16, S1PR3, SALL3, SDC4, SEMA5A, SERHL2, SERPINB9, SERPINE2, SESN3, SFRP1, SHC2,
SLC25A6, SLC2A3, SLC2A3P1, SLC40A1, SLC7A8, SLCO2A1, SLITRK4, SMAD6, SMIM10L2A, SOX11, SOX17, SPARC, SPINT2, SPTBN2, ST3GAL1, ST6GAL1, STC1, STOM, SULF2, SYTL5, TBC1D9, TCAF1, TLE5, TMEM135, TNFRSF21,
TSKU, TSPAN14, TSPAN18, TTC3, TXNIP, TYRO3, USP3, VEGFA, WLS, YPEL2, ZIC2, ZIC3, ZNF208, ZNF518B, ZNF542P, ZNF544, ZNF559, ZNF559-ZNF177, ZNF587, ZNF608, ZNF611, ZNF629, ZNF664, ZNF676, ZNF826P

Set: Acquisition Extra Diamond Sds GSE118377 1
Study: GSE118377
